Organism: Homo sapiens
Source: Enrichr library LINCS L1000 Chem Pert
Set type: genes differentially expressed after treatment with a drug or compound
Resource: https://clue.io/

Up-regulated or higher (79):
- LMO4 (LIM domain only 4)
- OLFML2B (olfactomedin like 2B)
- WASHC3 (WASH complex subunit 3)
- ATP2B1 (ATPase plasma membrane Ca2+ transporting 1)
- XPNPEP1 (X-prolyl aminopeptidase 1)
- ATP2B3 (ATPase plasma membrane Ca2+ transporting 3)
- UBR7 (ubiquitin protein ligase E3 component n-recognin 7)
- DCAF11 (DDB1 and CUL4 associated factor 11)
- ABCA5 (ATP binding cassette subfamily A member 5)
- PPIA (peptidylprolyl isomerase A)
- KCNJ12 (potassium inwardly rectifying channel subfamily J member 12)
- PRCP (prolylcarboxypeptidase)
- IGFALS (insulin like growth factor binding protein acid labile subunit)
- SMYD3 (SET and MYND domain containing 3)
- MOG (myelin oligodendrocyte glycoprotein)
- CHD8 (chromodomain helicase DNA binding protein 8)
- XBP1 (X-box binding protein 1)
- CFH (complement factor H)
- IL16 (interleukin 16)
- FAM149B1 (family with sequence similarity 149 member B1)
- EID1 (EP300 interacting inhibitor of differentiation 1)
- ARL6IP1 (ARL6 interacting reticulophagy regulator 1)
- CLU (clusterin)
- CLDN7 (claudin 7)
- CCL25 (C-C motif chemokine ligand 25)
- PPFIBP2 (PPFIB scaffold protein 2)
- BCAR3 (BCAR3 adaptor protein, NSP family member)
- CCDC59 (coiled-coil domain containing 59)
- ANKRA2 (ankyrin repeat family A member 2)
- INTS9 (integrator complex subunit 9)
- DTNA (dystrobrevin alpha)
- ARL4C (ARF like GTPase 4C)
- ARHGAP28 (Rho GTPase activating protein 28)
- P2RY13 (purinergic receptor P2Y13)
- PHC1 (polyhomeotic homolog 1)
- CEP104 (centrosomal protein 104)
- ACSF2 (acyl-CoA synthetase family member 2)
- C11orf71 (chromosome 11 open reading frame 71)
- BEX4 (brain expressed X-linked 4)
- CCND2 (cyclin D2)
- ATP11A (ATPase phospholipid transporting 11A)
- CAPN10 (calpain 10)
- MIA2 (MIA SH3 domain ER export factor 2)
- NOX4 (NADPH oxidase 4)
- HMOX1 (heme oxygenase 1)
- ABCA6 (ATP binding cassette subfamily A member 6)
- DYRK2 (dual specificity tyrosine phosphorylation regulated kinase 2)
- LILRB3 (leukocyte immunoglobulin like receptor B3)
- ENSA (endosulfine alpha)
- UTP14A (UTP14A small subunit processome component)
- KIF18B (kinesin family member 18B)
- OGFOD1 (2-oxoglutarate and iron dependent oxygenase domain containing 1)
- TAF1D (TATA-box binding protein associated factor, RNA polymerase I subunit D)
- ARHGAP26 (Rho GTPase activating protein 26)
- EMC7 (ER membrane protein complex subunit 7)
- FTSJ1 (FtsJ RNA 2'-O-methyltransferase 1)
- UBQLN2 (ubiquilin 2)
- HOMER2 (homer scaffold protein 2)
- GNA15 (G protein subunit alpha 15)
- CALU (calumenin)
- PYCR1 (pyrroline-5-carboxylate reductase 1)
- CA14 (carbonic anhydrase 14)
- TAF1A (TATA-box binding protein associated factor, RNA polymerase I subunit A)
- ARID4B (AT-rich interaction domain 4B)
- DYSF (dysferlin)
- PNP (purine nucleoside phosphorylase)
- RNF167 (ring finger protein 167)
- CEP68 (centrosomal protein 68)
- PHKB (phosphorylase kinase regulatory subunit beta)
- FOXC2 (forkhead box C2)
- ARID5B (AT-rich interaction domain 5B)
- HNF4G (hepatocyte nuclear factor 4 gamma)
- EPB41L1 (erythrocyte membrane protein band 4.1 like 1)
- RBKS (ribokinase)
- LAP3 (leucine aminopeptidase 3)
- ABCA1 (ATP binding cassette subfamily A member 1)
- ELF5 (E74 like ETS transcription factor 5)
- ELK4 (ETS transcription factor ELK4)
- HAVCR1 (hepatitis A virus cellular receptor 1)

Down-regulated or lower (55):
VCAN, COL8A1, RAB11FIP2, CRYGC, PIN1, CLIC4, NTRK2, CD207, CAPRIN2, LHX1, TIMM9, CCL5, ATXN7L1, RRP8, EXTL1, EPHA3, DPM3, FLT1, DNAH17, BMP1, AHCYL2, DNAJC4, SPINK2, ADAMTS2, DHRS2,
AOX1, KDSR, DOCK6, BMAL1, HHEX, SRC, PRB1, ARHGAP22, AP3S2, GABRR2, COPB2, EHMT1, GART, GPR88, AGL, CASP3, CREB1, HNRNPH2, C2orf68, CORIN, FUBP1, ATP9A, GNG11, INPP4B, CCDC88A,
CEP135, EPS8L2, CRYBB1, TNFRSF4, CLN3

Set: CPC006 SW480 6H-narciclasine-10.0
